Organism: Homo sapiens
Source: Enrichr library RummaGEO DrugPerturbations 2025
Set type: genes differentially expressed after treatment with a drug or compound
Resource: https://rummageo.com/

Up-regulated or higher (168):
ACADSB ACE ADM2 ADTRP AFF3 ALDH1L2 ALDH3B1 AMIGO2 AMPH ANGPTL4 ANKH APLP2 ARRDC3 ARSD ASAH1 ASB13 ASNS BHLHE41 BIRC3 BMERB1 BMP6 C5orf34 CCDC146 CCL28 CCN2
CCN3 CD74 CDH11 CFAP263 CFAP299 CLDN11 CLDN2 CNTN1 COXFA4L2 CPT1A CRTAP DENND2D DNAJC21 DTWD1 DUSP6 EFEMP1 ELMOD1 ENDOD1 EPGN ERLIN1 FAM107B FAM240B FBXO25 FEZ2 FGF5
FMN1 FOSL1 GABRA5 GATA3 GDF6 GDNF GLB1L2 GPCPD1 GPR39 GRAMD1B GREM1 HCN2 HERC6 IARS1 IL1A IL1B INA INHBB ITIH4 ITPRIP JAM2 KCNC3 KCNF1 KCNMA1 KCNV1
LAG3 LARS1 LGI2 LPAR3 LRP11 MARS1 MDGA1 MMP12 MRAS MRPS30 MSR1 MTHFD2 MYCBP2 NCAM2 NDNF NFE2L3 NLRP1 NPNT NREP NRP1 NRP2 OSBPL6 OXCT1 PAPPA2 PBX1
PDPN PHLDA1 PIGZ PKIA PPME1 PRPF38B PSAT1 PSG11 PSG2 PSG3 PSG5 PSG7 PSG8 PSG9 PTPN22 RRAD RYR2 SAMD3 SCG5 SERPINB7 SERPINE1 SFRP5 SGK1 SH3RF2 SLC13A5
SLC1A4 SLC37A1 SLC48A1 SLC6A9 SLCO3A1 SNAI2 SOX7 SOX9 SPATA31F1 SPATS2L SPOCD1 SPRY2 SRD5A1 STC2 STEAP3 STPG3 STYK1 SYPL2 TCTA TCTN3 TGM2 TMEM117 TMEM200A TMEM254 TMEM267
TRIB1 TRPC4 TSPAN13 TTC33 UBA7 ULBP1 VEGFA VPS35L VPS37A VWDE YJEFN3 ZBTB35 ZCCHC24 ZIC3 ZNF283 ZNF337 ZNF492 ZNF729

Down-regulated or lower (181):
ZNF699, AGAP2, PLOD2, KCNK6, PLEKHG4, ANKRD37, TMEM266, GPR4, LTBP3, P3H2, TMEM98, PROSER2, DSCAML1, ADRB2, ITGB2, CSDC2, LAMC2, CRYBG2, GRB7, MATN2, CILP, LMTK1, TNFRSF1A, SLCO1B3, MAP10,
CAVIN1, RECK, CAVIN2, SPACA6, RBP4, SEMA3E, UBE2J1, GPRC5D, MFAP5, WT1, ZIK1, PDGFB, CES4A, ZIC2, MSMO1, ANXA3, SYN3, CLDN1, ERICH5, TMEM59L, PARVG, PLXND1, F3, RBPMS, AKR1D1,
ARHGAP29, PRR5L, SLC2A3, ACVRL1, FYN, CYP27C1, TNNT2, PLCB2, TRNP1, EMP1, NEURL1, CAV2, MISP, ABCB6, NKX2-8, PAX8, DNAJA4, TBC1D2, DPYSL2, BEX4, ZNF239, CYP2S1, LPAR5, GRID1, FGFR3,
HS6ST1, ZNF418, AJUBA, CARMIL2, ZFP82, HNRNPF, SLC25A29, TGFBI, TRPV4, UNC13D, EPS8L2, KRT14, PIANP, SCIN, SAV1, MATK, COL1A1, COL8A2, TJP3, TINAGL1, EXT1, NCF2, INSIG1, CACNG7, HCLS1,
CAV1, COL7A1, RBPMS2, VWA1, CDC6, GDA, TRIM17, C6orf141, PTPN7, CNN3, TTC9, TGM1, ERCC2, LHX2, PARP12, TBCD, CARD11, ANXA8L1, ERVV-2, SDR16C5, CFH, HHLA1, SNX6, TIE1, IGFN1,
ZNF280A, RFTN1, PRRX2, ZFYVE28, GNAI1, CPXM1, AEBP1, EFNB1, FBXO44, TMEM178B, MBIP, LCNL1, IGFBP1, SQLE, ABCA4, CHRD, ITGA7, STXBP6, BNC1, FSTL1, PLXNB1, NPRL2, RRAGD, TCF21, BRMS1L,
CNN1, ENG, BMS1, STAT5A, RPL39L, SACK1A, PRKCZ, GRIN2D, NPPB, HOXA3, ACTC1, RAB15, REEP1, TUBD1, NACAD, SLC7A8, SPTBN2, ZNF485, ARHGAP24, CYP27A1, LAMP5, VIPR1, LOXL3, NKX2-1, ZNF607,
LMBR1, SAMD14, RLBP1, ZFP36L2, MMP1, TMC8

Gene list: GSE128730 4 V 1 NERATINIB HUMAN
Study: GSE128730
